# ERVK3-1-ASO_G0142396_AD_01-DEGs

Organism: Homo sapiens
Source: Enrichr library FANTOM6 lncRNA KD DEGs
Set type: genes differentially expressed after knockdown, knockout, mutation or overexpression of the named gene
Resource: https://fantom.gsc.riken.jp/6/

Up-regulated or higher (49):
MALAT1, PRRT2, SDHAP4, LINC-PINT, STC1, CBLN3, NABP1, ENGASE, CSAD, DAPK2, WHRN, PLXNB3, INMT-MINDY4, PTGS2, NFKBIZ, FOS, PILRB, MIR31HG, HSD3B7, INMT, FBXO44, PTGIR, MAPK8IP3, CLCN6, EGR1,
ZNF692, SOX6, STK36, TNS2-AS1, SDHAP1, SCNN1D, KANTR, MAPKBP1, DUSP6, SPACA6, NSUN5P1, PGGHG, TRPM4, STAG3L5P, LPIN3, CCDC9B, PLK3, C12orf75-AS1, STAG3L5P-PVRIG2P-PILRB, ZMIZ1-AS1, MATCAP1, ADAM33, CENATAC, WASH2P

Down-regulated or lower (50):
ANKRD11 CBLL1 CDKL5 CKS2 COX7B CRYBG1 CYTOR ERVK3-1 FABP5 FASTKD2 GPN3 H1-1 H1-2 H1-5 H2AC13 H2AC25 H2BC12 H2BC21 H4C11 H4C16 HSH2D ISOC1 LOC93622 MEF2A MIR3193
MIR4435-2HG MPHOSPH6 NUCKS1 PAICS PCLAF PLAGL1 PPP6R3 PRIM2 PRMT9 RABGAP1L RBL1 RPL39 RPS29 S100P S100PBP SNORD36B SNX5 SOX4 SPATS2 TCHP TMSB15A UBAC2 UBE2K USP9X ZNF644
